# epirizole-1803

Organism: Homo sapiens
Source: Harmonizome dataset CMAP Signatures of Differentially Expressed Genes for Small Molecules
Set type: small molecule perturbation
Association: gene-small molecule associations by differential expression of gene following small molecule perturbation
Measurement: gene expression by microarray

Increased expression (98):
AAAS, ABCB9, ABHD18, ABRAXAS2, ASF1A, ATM, ATP10D, BCL6, CACNG4, CBX8, CCNA1, CCZ1B, CDC5L, CDV3, CFLAR, CITED2, COBLL1, CUL4B, DCUN1D4, DDX3X, DGCR11, DNAJB4, DPP4, EML4, ERO1A,
FH, FSCN1, GOSR2, GUSBP3, H1-0, HERC4, HIPK3, IMPACT, ING4, INPP5B, JAK2, KIAA1549L, LARGE1, LEPROT, LIMK2, LIN7C, LRP12, LSM5, MAPKAPK2, MAT2A, MBNL1, MBTPS2, MECP2, MED6, MET,
MFN2, MTMR2, NCKAP1, NDE1, NEK2, NEMP1, NNT, NOL12, NR2C1, NXPE3, ORAI2, PAPOLA, PCNX1, PECAM1, PEX1, PIP5K1A, POMT2, PPP3R1, PRP4K, PTPN11, RAB3GAP1, RARS1, RDX, RPL23AP32, RPL23AP7,
RPS6KB1, RSRP1, SEMA3A, SETD6, SGPP1, SLC9A8, SPOCK2, SS18, STAM2, STOM, TAF9B, TMCO1, TNFRSF25, TPD52, TRAIP, UBE3B, USP34, VAMP4, WDFY3, ZNF358, ZNF415, ZNF551, ZXDC

Decreased expression (98):
- ACADS (acyl-CoA dehydrogenase short chain)
- ALG12 (ALG12 alpha-1,6-mannosyltransferase)
- ANKZF1 (ankyrin repeat and zinc finger peptidyl tRNA hydrolase 1)
- APBB1 (amyloid beta precursor protein binding family B member 1)
- APH1B (aph-1B gamma-secretase subunit)
- ATP8B2 (ATPase phospholipid transporting 8B2)
- CABYR (calcium binding tyrosine phosphorylation regulated)
- CAMTA2 (calmodulin binding transcription activator 2)
- CAPN15 (calpain 15)
- CCDC85C (coiled-coil domain containing 85C)
- CDIP1 (cell death inducing p53 target 1)
- CGREF1 (cell growth regulator with EF-hand domain 1)
- CHKB (choline kinase beta)
- CHMP7 (charged multivesicular body protein 7)
- CINP (cyclin dependent kinase 2 interacting protein)
- CLN6 (CLN6 transmembrane ER protein)
- CST4 (cystatin S)
- CUEDC1 (CUE domain containing 1)
- CYP26B1 (cytochrome P450 family 26 subfamily B member 1)
- EDC4 (enhancer of mRNA decapping 4)
- EFNA3 (ephrin A3)
- EFNB1 (ephrin B1)
- FA2H (fatty acid 2-hydroxylase)
- FAAP100 (FA core complex associated protein 100)
- FGD1 (FYVE, RhoGEF and PH domain containing 1)
- FHIP2B (FHF complex subunit HOOK interacting protein 2B)
- FUZ (fuzzy planar cell polarity protein)
- GBF1 (golgi brefeldin A resistant guanine nucleotide exchange factor 1)
- GIT1 (GIT ArfGAP 1)
- GNAZ (G protein subunit alpha z)
- H3C2 (H3 clustered histone 2)
- HDAC7 (histone deacetylase 7)
- HLX (H2.0 like homeobox)
- IFI6 (interferon alpha inducible protein 6)
- IGFLR1 (IGF like family receptor 1)
- IL1RAPL2 (interleukin 1 receptor accessory protein like 2)
- ISYNA1 (inositol-3-phosphate synthase 1)
- KDM4D (lysine demethylase 4D)
- KIFC3 (kinesin family member C3)
- KRT4 (keratin 4)
- LAMC3 (laminin subunit gamma 3)
- LOC730101 (uncharacterized LOC730101)
- LRP3 (LDL receptor related protein 3)
- LRRC61 (leucine rich repeat containing 61)
- MAGEF1 (MAGE family member F1)
- MAPK12 (mitogen-activated protein kinase 12)
- MED9 (mediator complex subunit 9)
- METTL25B (methyltransferase like 25B)
- MTMR12 (myotubularin related protein 12)
- MX1 (MX dynamin like GTPase 1)
- MXD3 (MAX dimerization protein 3)
- MYL5 (myosin light chain 5)
- NRTN (neurturin)
- NT5DC3 (5'-nucleotidase domain containing 3)
- NUP62CL (nucleoporin 62 C-terminal like)
- OR7E47P (olfactory receptor family 7 subfamily E member 47 pseudogene)
- PAQR6 (progestin and adipoQ receptor family member 6)
- PARD6A (par-6 family cell polarity regulator alpha)
- PC (pyruvate carboxylase)
- PCOLCE (procollagen C-endopeptidase enhancer)
- PITPNM1 (phosphatidylinositol transfer protein membrane associated 1)
- PLEKHB1 (pleckstrin homology domain containing B1)
- PLEKHF1 (pleckstrin homology and FYVE domain containing 1)
- PMCH (pro-melanin concentrating hormone)
- PRSS8 (serine protease 8)
- PYCR1 (pyrroline-5-carboxylate reductase 1)
- RIN1 (Ras and Rab interactor 1)
- RUSC2 (RUN and SH3 domain containing 2)
- SCML2 (Scm polycomb group protein like 2)
- SIRT2 (sirtuin 2)
- SIX1 (SIX homeobox 1)
- SLC12A6 (solute carrier family 12 member 6)
- SMA4
- SMPD2 (sphingomyelin phosphodiesterase 2)
- SMPDL3B (sphingomyelin phosphodiesterase acid like 3B)
- SNAPC2 (small nuclear RNA activating complex polypeptide 2)
- SPATA2L (spermatogenesis associated 2 like)
- SPECC1L (sperm antigen with calponin homology and coiled-coil domains 1 like)
- SPOUT1 (SPOUT domain containing methyltransferase 1)
- SPSB1 (splA/ryanodine receptor domain and SOCS box containing 1)
- TBC1D2 (TBC1 domain family member 2)
- TOP6BL (TOP6B like initiator of meiotic double strand breaks)
- TSC22D4 (TSC22 domain family member 4)
- TSKU (tsukushi, small leucine rich proteoglycan)
- TUBA1C (tubulin alpha 1c)
- UNC119 (unc-119 lipid binding chaperone)
- URM1 (ubiquitin related modifier 1)
- USB1 (U6 snRNA biogenesis phosphodiesterase 1)
- USP18 (ubiquitin specific peptidase 18)
- ZC3H3 (zinc finger CCCH-type containing 3)
- ZNF205 (zinc finger protein 205)
- ZNF219 (zinc finger protein 219)
- ZNF282 (zinc finger protein 282)
- ZNF385D (zinc finger protein 385D)
- ZNF747 (zinc finger protein 747)
- ZNF767P (zinc finger family member 767, pseudogene)
- ZNF85 (zinc finger protein 85)
- ZNF862 (zinc finger protein 862)
